Gene set: Dorzolamide (hydrochloride)_CHP-212
Species: Homo sapiens
Database: Harmonizome dataset Tahoe Therapeutics Tahoe 100M Perturbation Atlas
Description: Dorzolamide (hydrochloride) perturbation in CHP-212 cell line (Tahoe Therapeutics)
Set type: drug perturbation
Association: gene-drug perturbation associations by differential expression of gene following drug perturbation
Measurement: gene expression by RNA-seq

Increased expression (100):
- PTMA (prothymosin alpha)
- RPL23 (ribosomal protein L23)
- RPL37A (ribosomal protein L37a)
- HSP90AB1 (heat shock protein 90 alpha family class B member 1)
- EIF1 (eukaryotic translation initiation factor 1)
- VIM (vimentin)
- RPS6 (ribosomal protein S6)
- RPL4 (ribosomal protein L4)
- AKAP12 (A-kinase anchoring protein 12)
- RPS12 (ribosomal protein S12)
- TMSB10 (thymosin beta 10)
- PRRC2C (proline rich coiled-coil 2C)
- RPS3 (ribosomal protein S3)
- RPLP1 (ribosomal protein lateral stalk subunit P1)
- RPL35A (ribosomal protein L35a)
- HMGB2 (high mobility group box 2)
- RPL26 (ribosomal protein L26)
- HSP90AA1 (heat shock protein 90 alpha family class A member 1)
- HSP90B1 (heat shock protein 90 beta family member 1)
- SET (SET nuclear proto-oncogene)
- ZBTB20 (zinc finger and BTB domain containing 20)
- RPS8 (ribosomal protein S8)
- RPS2 (ribosomal protein S2)
- RPL12 (ribosomal protein L12)
- RPL19 (ribosomal protein L19)
- COL1A1 (collagen type I alpha 1 chain)
- RPS27A (ribosomal protein S27a)
- GBE1 (1,4-alpha-glucan branching enzyme 1)
- RACK1 (receptor for activated C kinase 1)
- NRG1 (neuregulin 1)
- LSAMP (limbic system associated membrane protein)
- ENO1 (enolase 1)
- RPS19 (ribosomal protein S19)
- RPL17-C18orf32 (RPL17-C18orf32 readthrough)
- NME2 (NME/NM23 nucleoside diphosphate kinase 2)
- LMNA (lamin A/C)
- RPL36 (ribosomal protein L36)
- RPS17 (ribosomal protein S17)
- FTL (ferritin light chain)
- TPT1 (tumor protein, translationally-controlled 1)
- RPL35 (ribosomal protein L35)
- RPL31 (ribosomal protein L31)
- RPL34 (ribosomal protein L34)
- RPL27 (ribosomal protein L27)
- PLAT (plasminogen activator, tissue type)
- RPL18 (ribosomal protein L18)
- CENPF (centromere protein F)
- EIF3A (eukaryotic translation initiation factor 3 subunit A)
- TOMM20 (translocase of outer mitochondrial membrane 20)
- MYCN (MYCN proto-oncogene, bHLH transcription factor)
- ACTG1 (actin gamma 1)
- ATF4 (activating transcription factor 4)
- NAP1L1 (nucleosome assembly protein 1 like 1)
- CRH (corticotropin releasing hormone)
- RPS27 (ribosomal protein S27)
- PACS1 (phosphofurin acidic cluster sorting protein 1)
- NALF1 (NALCN channel auxiliary factor 1)
- RPS29 (ribosomal protein S29)
- HLA-A (major histocompatibility complex, class I, A)
- RPS4X (ribosomal protein S4 X-linked)
- SMARCC1 (SWI/SNF related BAF chromatin remodeling complex subunit C1)
- ZC3H13 (zinc finger CCCH-type containing 13)
- HNRNPH1 (heterogeneous nuclear ribonucleoprotein H1)
- RPS14 (ribosomal protein S14)
- MKI67 (marker of proliferation Ki-67)
- RPL37 (ribosomal protein L37)
- S100A9 (S100 calcium binding protein A9)
- KLF6 (KLF transcription factor 6)
- EGFR (epidermal growth factor receptor)
- CALM2 (calmodulin 2)
- RPL13A (ribosomal protein L13a)
- RPS20 (ribosomal protein S20)
- HSPD1 (heat shock protein family D (Hsp60) member 1)
- TOP2A (DNA topoisomerase II alpha)
- KPNB1 (karyopherin subunit beta 1)
- ANP32B (acidic nuclear phosphoprotein 32 family member B)
- CALD1 (caldesmon 1)
- UQCRB (ubiquinol-cytochrome c reductase binding protein)
- HNRNPA2B1 (heterogeneous nuclear ribonucleoprotein A2/B1)
- RPL9 (ribosomal protein L9)
- SRSF11 (serine and arginine rich splicing factor 11)
- NUCKS1 (nuclear casein kinase and cyclin dependent kinase substrate 1)
- MT2A (metallothionein 2A)
- CHD4 (chromodomain helicase DNA binding protein 4)
- MACF1 (microtubule actin crosslinking factor 1)
- RPL36A (ribosomal protein L36a)
- VCL (vinculin)
- RBM25 (RNA binding motif protein 25)
- EIF5B (eukaryotic translation initiation factor 5B)
- RPL38 (ribosomal protein L38)
- BOD1L1 (biorientation of chromosomes in cell division 1 like 1)
- PALM2AKAP2 (PALM2 and AKAP2 fusion)
- RPLP2 (ribosomal protein lateral stalk subunit P2)
- RPL11 (ribosomal protein L11)
- CBX3 (chromobox 3)
- EXT1 (exostosin glycosyltransferase 1)
- CUX1 (cut like homeobox 1)
- DNAJC5 (DnaJ heat shock protein family (Hsp40) member C5)
- RPL5 (ribosomal protein L5)
- MARCKS (myristoylated alanine rich protein kinase C substrate)

Decreased expression (100):
DDX1, GAPDH, HELZ, MEIS2, UBR5, REV3L, RBPJ, FNDC3B, SOS1, NFAT5, PRKAR1A, LPIN1, CDH10, WDR45B, SPARC, HSPA5, ARID4B, AOPEP, FMN1, MED13, ZMYM2, WAC, CNOT1, HILPDA, FAM13A,
P4HA1, TBL1XR1, NPEPPS, USP3, PICALM, PHIP, STARD4, QKI, CACNA2D1, IGF2, ANKRD17, MBNL2, RNF150, STRN3, AKT3, LMAN1, PTK2, PTEN, KDM2A, MARCHF6, GLG1, CNOT2, NDRG1, ZNF292, ADGRG6,
UBC, CSDE1, RAB1A, PABPC1, SUCO, NEK7, DGKH, PLPP1, HIVEP2, CD46, SYT1, HMBOX1, C1orf21, PHLDA1, COPA, ZFR, SETD5, KMT2E, GNA13, RNF145, BCAT1, BRWD1, SSBP2, PHF21A, HNRNPC,
ENAH, TENT5A, TAOK1, CDC50A, RAB6A, APP, RO60, PTPN13, ANXA2, TANC1, HMGCS1, FXR1, GLS2, DYRK1A, AUTS2, PUM2, KDM6A, UNC5C, MAP3K1, TMEM123, AHNAK, PRTG, UBE2E1, MBNL1, NRP1
